# WASL

Organism: Homo sapiens
Source: Enrichr library LINCS L1000 CRISPR KO Consensus Sigs
Set type: genes differentially expressed after knockdown, knockout, mutation or overexpression of the named gene
Resource: https://maayanlab.cloud/sigcom-lincs/#/Download

Up-regulated or higher (246):
ABCC4, ACO1, ACSM3, ACTL6A, ADAMDEC1, ADGRE1, AKR7A2, AKR7A3, ALDOA, AMD1, ANP32E, ANXA6, APOBEC3B, APOBEC3G, AR, ASF1B, ASH2L, ATP11B, ATP6V1D, ATP8A1, AURKA, AURKB, BCAT2, BCHE, BCL11A,
BDH1, BIRC5, BNC2, BTK, BUB1, CA9, CASP1, CCL19, CCNA2, CCNB2, CCNF, CD2, CD300A, CD320, CD48, CD74, CDC20, CDC42BPB, CDCA4, CDK1, CDKN3, CENPF, CENPM, CENPU, CEP55,
CHEK2, CKB, CLCA1, CNNM3, COL1A2, COMMD8, COQ2, CPVL, CTSS, CXCL9, DCT, DCXR, DDHD2, DEK, DHFR, DLGAP5, DNASE1L3, DNMT3B, DPYD, DPYSL3, DTYMK, DUT, ECI2, EFNB2, ENC1,
ENO1, ENO2, ENPP2, EPHX2, ERI2, ERLIN2, ESPL1, FAAH, FAM162A, FANCG, FASN, FBXO5, FCGBP, GALNT10, GAS1, GINS1, GINS2, GLB1L2, GLS, GNG10, GTSE1, HADH, HELLS, HLA-DPB1, HMBS,
HMGB2, HMGB3, HMGN4, HMMR, HOXB2, HPGD, IARS2, ICMT, IDH2, IL7, IMPA2, IPO9, IRF8, ITGAE, ITGB3BP, JCHAIN, KIF11, KIF15, KIF18B, KIF1B, KIF20A, KIF4A, KLHDC3, KRT20, LAGE3,
LBR, LGALS2, LIG1, LIMA1, LMNB2, LOXL2, LPAR6, LSP1, LST1, LTB, LY86, LYZ, MAD2L1, MAP3K5, MCM2, MCM5, MCM6, MDFIC, MEIS2, METRN, MKNK1, MS4A1, MS4A6A, MTHFD1, MYBL2,
MYCL, NANOG, NCAPD3, NDUFA5, NHERF1, NOL11, NPRL2, NPY, NTS, NUP37, NUSAP1, OGFOD3, OIP5, OLFM1, P4HB, PCLAF, PCP4, PIMREG, PLA2G2A, PLAC8, PLK1, PLOD2, PLXNC1, PMEL, PMP22,
POLE2, PPP3CB, PRC1, PRDX4, PRIM1, PRKD3, PRPF4, PRUNE2, PSIP1, PSRC1, PTTG1, QTRT1, RAB20, RAB38, RACGAP1, RANBP1, RAP1A, RMI1, RNASE1, RNASE6, RNASEH2A, RNPS1, RPA3, RPS4Y1, RPS5,
RPS6KA5, RUVBL1, SAMSN1, SDF4, SELENOP, SERPINE2, SFRP1, SH3BGRL, SIVA1, SLC25A11, SLC2A4RG, SLC37A4, SLC3A1, SLC4A4, SLC6A8, SNAP25, SPARC, SPC25, SREBF1, STOML2, SUB1, SUCLG2, TCFL5, TIA1, TIMM22,
TK1, TMEM106C, TMEM123, TMEM14B, TMEM158, TMT1A, TMX1, TNC, TOP2A, TPSB2, TRMT5, TROAP, TYR, TYRP1, UBE2C, UGT2B17, VCAM1, VDAC3, VKORC1, ZDHHC4, ZWINT

Down-regulated or lower (247):
CTTN, RCAN1, HSPA5, S100P, HERC6, GLRX, CLCN4, EIF5B, SLC7A11, TP53I3, RELB, TACSTD2, ARMCX3, SLPI, SMPX, KRT5, CXCL2, MKNK2, HOMER1, MYO1B, UCP2, KRT13, CCN1, HERPUD1, IFIT1,
SCGB2A1, VAT1, CFB, PPP1R15A, IL1RN, IL1B, FGG, LAMB3, IFIT3, TFRC, EMP1, KLHL41, SYNM, IGF1R, MMP7, C5AR1, MAP1LC3B, DUSP4, FABP5, INPP4B, PDGFA, FBXW7, NAMPT, RNF103, RAPGEF2,
SERPINB5, GPRC5A, MYC, IL6, ZFAND5, MLLT11, GDF15, SMAD3, HSPB8, HBEGF, MYO6, ME1, PMAIP1, PPARG, FOLR1, FHL2, KRT15, SIK1, NEBL, TTN, HSPH1, HMOX1, ATF4, RRAGD, LIPG,
RIPK2, LCN2, CYP4B1, RRAD, GPX7, DDX21, SLC3A2, RGCC, GADD45A, ANOS1, SLC38A2, KLHL24, SLC6A14, ISG20, KRT19, CTH, KRT7, CSRP2, RAP1B, MUC5B, KRT14, ANXA11, LAMC2, ZMAT3, TENT5A,
DNAJB2, IFI6, TAP1, WIPI1, PERP, AKR1C2, MET, CXCL8, CEBPB, DEFB1, EGFL6, ATP6V1C1, DKK1, FGB, TCN1, EGR1, KRT17, CHAC1, RASAL2, HSPA1A, JMJD1C, GABRP, CCN2, SLC39A8, SOX9,
GNAS, TFPI2, SLN, MAGEA1, TSPYL5, NFIL3, STC2, WDR7, ASAP2, LAMP3, ACTA1, UBE2L6, FABP4, ANO1, MEX3C, KLF6, ELF3, COBL, BAG3, INHBB, LPL, IER5, MFAP3L, PSMB8, MDK,
SLC38A1, SERPINB1, ZBTB16, VPS4B, KLF9, DNAJB9, CRYAB, CRISP3, YPEL5, JAK1, MYL2, RBMS1, CST1, IFI44L, LARP6, IER3, LAMA3, EPHA2, FKBP11, ATF3, ADO, MT1M, IFI27, ADAR, CLDN7,
CEACAM6, TUBB2B, CD55, OAS3, MSX1, ISG15, CLIC5, INHBA, AKAP12, SOX4, VPREB1, CXCL5, SCGB2A2, AQP3, APOLD1, SQSTM1, ASS1, MYBPC1, ANXA1, ATP1A2, LRRFIP1, ZC3HAV1, IFRD1, LRP10, BCAT1,
CDKN1A, AMDHD2, NRBF2, ABHD4, IFI44, ZYX, NFKBIA, G0S2, SLC30A1, HTATIP2, CHST15, TIPARP, TNFRSF10B, RBP4, DSP, TRIM22, ECM2, S100A11, OAS2, TNFAIP6, ADGRG2, CXADR, ID3, JUNB, DNAJB1,
AREG, TNNC1, PLAAT3, S100A10, DUSP10, YBX3, NOLC1, ASNS, PROM1, APOD, MX1, EGR2, ATP6V1G1, IRS2, TM4SF1, DDIT3, ANXA3, MSLN, KLF4, COL14A1, GEM, ZNF165
